Organism: Mus musculus
Source: Enrichr library Gene Perturbations from GEO
Set type: genes differentially expressed after knockdown, knockout, mutation or overexpression of the named gene
Resource: http://www.ncbi.nlm.nih.gov/geo/

Up-regulated or higher (272):
Mtch1, Exosc1, Rps2, H19, Fam76b, Akap12, H2ac20, Fxyd6, Grcc10, Mrps17, Esrp1, Pfkl, Cdh1, Sqle, Hbb-y, Rpl22, Gstm2, Mfge8, Dusp6, Hba-a1, Mest, Sgk1, P4hb, Aprt, Fnbp1l,
Dbi, Agrn, H3f3b, Bnip3l, Nipsnap1, Xlr4a, Tmed10-ps, Litaf, Rpl27a, Prkar2b, Acsl3, Rps12-ps24, Plk1, Ubg, Uba52, Mt1, Slc66a2, Man2b1, Emcn, Tfrc, Rps7, Ptp4a2, Spop, Fads1, Pdk1, Pgm2,
Mif, Maf1, Gm10029, AW549877, Ets2, Arl6ip1, Tnks2, Rab2a, Sf3b2, Tmem176b, Igfbp5, Gpc3, Aldoa, Msantd4, Glg1, Ipo9, Ndufa7, Rplp1, Rassf8, Col4a1, Serf1, Stard4, Gapdh, Gpi1, Atp1a1,
Fam91a1, Anxa5, Acly, Vdac2, Ctdsp2, Rps12, Id2, Axl, Eif2a, Smarca1, Rps13, Polr1c, Rps21, Tubb6, Ywhaq, H1f0, Klhdc10, Cep19, Aurkaip1, Tmem204, Grb10, Rps26, Rpl32, Ddx39b, Rps19,
Wfdc2, Copb2, Ubb, Bcas2, Matr3, Rpl34, Tacstd2, Hint2, Ndn, Jpt1, Tbca, Rpl39, Sccpdh, Rpl3, mt-Nd4, Meox2, Acer2, Rpl18a, Ttc3, Lama1, Ankrd37, H2ac22, mt-Cytb, Ifitm1, Osr2,
mt-Nd1, Blm, Pygl, Igf2bp2, Rab26os, Cmas, Grhpr, Rpl28, Gm5796, Foxc2, Cdh16, Gstk1, Hbb-bs, Eif4ebp1, Ddit4, Vcp, Cops2, Arl2bp, Psip1, Hnrnpm, Eef1b2, Ubxn1, A730054J21Rik, Cenpq, Hoxb7,
Idh3g, 1110038B12Rik, Hoxd10, Rpl29, Hspd1, Igfbp7, Hmgb2, Ppp1r3c, Samd9l, Pygo2, Rps5, Pgk1, Pitrm1, Grb7, Fdps, Hnrnpdl, Vegfa, Med23, Ctnnb1, Lbr, Zfp36l1, Irgm1, Stt3b, Gm6988, Pdpn,
Wsb1, Ccdc3, 2210419D22Rik, Sct, Cstb, Col4a2, mt-Co2, Txnip, Sdc2, Ldha, Triobp, Eif1, Plac8, Eno1, Pcbp4, Capn6, Tomm7, Hbb-bt, Impdh2, Tubb5, Edf1, Sub1, Rps29, Prkd3, Rpl41,
F2r, Plod3, Med28, Rpl26, Cggbp1, Msmo1, Wbp1l, Gm2897, Vps35, Elob, Gsto1, Gm6548, Hbb-b2, Slc2a1, Pex39, Pls3, Idh2, Cyb5b, Socs2, Nup62, Stmn1, Ahnak, Tpi1, Rps6, Ramp2,
Rbms2, Sema5a, Pigx, Bclaf1, Col18a1, Prkacb, Tcf4, Hnrnpl, U2surp, Cops8, Ppp1r2, Sod2, Adgra3, Nusap1, Tfcp2l1, Hdc, 6030458C11Rik, Mbnl2, Esm1, Flt1, Ttc27, Btg1, Nudt4, Ifitm3, Fam162a,
H2ac13, Jmjd6, Pkm, Kdm7a, Akr1e1, Kdm3a, Morf4l1, Klhl17, Igfbp3, Rps15, Trib2, Zfas1, Gm4832, Acadsb, Rpl12, Sbk1, Lamc1, Armcx2, mt-Atp6, Pkd2, Ogt

Down-regulated or lower (328):
0710001D07Rik, 4930453N24Rik, Abhd16a, Acaa1a, Acd, Acta2, Adamts9, Adat2, Adnp, Adprh, Ahsp, Akr1a1, Akr1c19, Alyref, Anxa2, Arl6ip4, Arpc3, Atp1b3, Atp5f1c, Atp5if1, Atp5mc3, Atp5pf, Atp5po, Atp6v1d, BC003965,
Bccip, Brix1, Bzw2, Ccnd2, Cct4, Cd164, Cd59a, Cd81, Cdc42ep3, Cdca3, Cdca7, Cdkn1c, Cdt1, Cdv3, Cenpa, Cetn3, Chchd1, Chchd4, Chtop, Ckb, Cldn11, Cldn12, Clic4, Col16a1, Cops3,
Cops6, Cox4i1, Cox5b, Cox6b1, Coxfa4, Crym, Csrp2, Cst3, Cxcl12, Cyc1, Dcakd, Ddah2, Dmac1, Dnajb1, Dnajc15, Dnmt1, Dtnbp1, Dynll1, Dynlrb1, Ebpl, Eef1g, Eif3d, Eif3g, Eif3i, Eif4a1,
Eif4a3, Eif4h, Eif5a, Emc4, Emp1, Enpp5, Ergic1, Erh, Etf1, Fam98a, Fbln2, Fen1, Fhip2b, Fkbp9, Fth1, Gabarap, Gars1, Gfer, Ginm1, Gli3, Glo1, Glrx5, Gm12816, Gng10, Gng12,
Got2, Gpx1, H1f2, H2ac10, H2ac15, H2ac7, H2az1, H3c13, H3f3a, Haus1, Hdac2, Hdgf, Heatr3, Hibadh, Hmgn2, Hnrnpc, Hoxa5, Hsd17b10, Hsd3b4, Hsp90ab1, Hspa8, Hsph1, Igf2, Itgb3bp, Jagn1,
Keg1, Klhdc2, Lpl, Lsm4, Lsm5, Lum, Ly6a, Maged1, Maged2, Mapre1, Marcks, Mcm5, Mcm6, Mdk, Me2, Med30, Mfap2, Mgp, Mis18a, Mrpl17, Mrpl20, Mrpl21, Mrpl28, Mrpl36, Mrpl42,
Mrpl54, Mrps12, Mrps26, Mrps33, Mrps34, Mrps7, Mterf3, Mtres1, Myh10, Myl12a, Myl6, Myl9, Mylk, Nbdy, Ndufa12, Ndufa13, Ndufab1, Ndufb6, Ndufb8, Ndufs8, Ndufv2, Nedd8, Nenf, Nme1, Nme2,
Nmt1, Npm1, Nucleolin, Nudc, Nudt21, Oat, Oaz1-ps, Odc1, Orc6, Pabpn1, Park7, Pdgfra, Pdzk1, Peg3, Pfdn2, Pfdn4, Pfn1, Pgp, Pgs1, Phf5a, Plgrkt, Pno1, Polr2f, Polr2g, Polr2l,
Pomp, Ppa1, Ppia, Ppic, Ppp3r1, Ppp4c, Prdx4, Prelid3b, Prmt1, Prnp, Prr33, Psma2, Psma4, Psma5, Psma7, Psmb3, Psmb4, Psmb6, Psmb7, Psmc2, Psmc3, Psmc3ip, Psmc4, Psmc5, Psmd13,
Psmd4, Psmd8, Ptn, Pwwp3a, Rab11b, Ranbp1, Rbp1, Rhoq, Rnaset2b, Rnf187, Rpa1, Rpa3, Rpl27, Rpl35, Rpl37, Rpl38, Rpl9, Rps10, Rps11, Rps25, Rps27a, Rps27l, Rps3, Rps3a1, Rps4x,
Rps8, Rps9, Sec11a, Sec13, Selenoh, Sem1, Septin11, Serinc1, Serpinh1, Sfrp2, Sh3bgrl3, Sif1, Siva1, Skic8, Slc25a3, Slc25a5, Slc34a1, Slc35b1, Smarcd2, Smarce1, Snrpd2, Snrpd3, Snrpf, Sparc, Spon2,
Sri, Srp9, Srsf1, Srsf5, Srsf9, Sumo1, Sumo2, Syvn1, Tax1bp3, Tbcb, Tceal9, Tex30, Tgfbi, Thoc7, Thyn1, Timm17a, Timm8a1, Tm2d2, Tmbim6, Tmem223, Tmem33, Tmsb10, Tmsb4x, Tnfaip1, Tpm1,
Tpm4, Tpr, Tra2a, Tril, Tsen15, Tuba1b, Tubb4b, Uba2, Uba5, Ubb-ps, Ufc1, Uhrf1, Uqcr10, Uqcr11, Uqcrc2, Utp11, Vdac3, Vps28, Vti1b, Wdr6, Wsb2, Ybx1, Ywhah, Zc3h18, Zfp101,
Zfp518b, Zng1, Zyx

Set: Pkd1 KO mouse GSE24352 sample 2945
Study: GSE24352
